Myotonic Dystrophy 1 Markers In Human Myoblasts GSE22498
Mus musculus, Enrichr library HDSigDB Mouse 2021

Study: GSE22498
Set type: gene signatures collected for Huntington's disease research
Resource: https://www.hdinhd.org/

Genes (63):
Actc1, Alpk3, Asb5, Atp10a, B3galt2, C3, Cdh11, Cdh15, Celf2, Chrna1, Chst15, Col11a1, Cyria, Daam2, Dmd, Dsp, Dysf, Eno2, Fgf11, Fxyd6, Galnt13, Galnt5, Gfra1, Gria1, Heph,
Hoxc11, Il1a, Ina, Jrk, Kcnh1, Kirrel3, Lmo7, Macf1, Maoa, Map3k21, Marcks, Mpp7, Mtap, Musk, Myod1, Myof, Nes, Nova1, Pde10a, Pgf, Phyhd1, Pla2g4a, Plat, Pth1r, Rapgef5,
Raver2, Rgmb, Scarb1, Sgca, Slc38a4, Slco4a1, Sorbs2, Synpo2, Taf4b, Timp3, Tmem71, Tnfsf4, Wdr35
